Organism: Homo sapiens
Source: Harmonizome dataset Sci-Plex Drug Perturbation Signatures
Set type: drug perturbation
Association: gene-drug perturbation associations by differential expression of gene following drug perturbation
Measurement: gene expression by RNA-seq

Increased expression (500):
VIM SPTBN1 PKM PPP1R9B MBNL1 PRKCB ZNF609 FAM178B MAML2 ADGRB3 MED13L LYN BICD1 TTC28 CDC42BPA RPLP1 DOCK2 ASPH AFF1 BSG ZNF124 KRT8 IQGAP1 SLC25A21 MACF1
CFAP161 TNFRSF1B MGAT5 TNFAIP8 SIPA1L1 RAPGEF1 JMJD1C HSPG2 AK1 SPTAN1 BMP2K ENO1 CCNY NFIA RHOH HECTD1 RCSD1 PI16 SSH2 ITPR2 EXOC6 YES1 CASS4 PPM1H IMMP2L
SOX6 TPM4 KIAA1958 DAPK1 AGAP1 KIF13A SRPK2 MYB INVS RABEP2 ANTXR2 KMT2A FYB1 GFI1B TBC1D5 SMC4 UBE2H ATP2B1 SSBP3 NUCKS1 AHI1 SLC27A2 FGD6 CAMSAP2 CENPP
STON2 BAZ1B ARHGEF2 UBR5 STAT3 ELOVL6 ARHGAP15 GFOD1 ACSM3 OLA1 DHRS3 ATXN2 ORAI2 CMBL GLG1 AHNAK CTSB TLE2 IQGAP2 GTF2IRD1 GAB2 EZR MSH3 PDE7A RESF1
TEAD1 SBNO1 RNF216 CLOCK FARS2 NAV1 ANO6 FLNB NUMB MEIOB HDAC7 NOL4L RPLP0 DCAF7 P4HB CLIP1 WNT5B COMMD1 CBL CD53 POTEF MAP4 ATP1B3 TIMP1 CORO2A
MSI2 HSP90AA1 ITSN1 KDM5B IGF2BP3 MYO16 AP2S1 SMURF2 PTK2B GPAT3 KCNH8 RIPOR3 PCED1B VCL PKN1 RPRD2 ZMYM4 VAV1 PRKDC GALM SERPINB9 TAC4 ABHD3 TMEM165 TMSB10
PICALM SMARCC1 CORO1C ICAM1 ACTR2 DNMT3B CHST11 NUCB1 FAM117A RCOR1 KPNA6 PRDX1 H3-3B ADD3 KDM7A CCND3 EXOC4 DNA2 LAPTM4B SARS2 PTPRJ FYCO1 SPATS2L PROCR CLTC
KDM2B ALOX5 CLIP2 IBTK SYNGAP1 SCN9A ANKRD26 KIAA0232 SERPINA2 SGMS1 RYR1 PPP1R16B PLIN3 PLS1 RPS29 RBBP8 ELF4 CTDSPL2 NDC1 GTF3C5 FNBP1 ROBO2 DENND5A TLK2 CDC42BPB
SND1 RPS12 PIK3CB TNRC18 MYADM YME1L1 SSR1 STX12 TDRD3 LPCAT3 ZMIZ1 SACK1D SLC35E3 TCF20 SIMC1 ZNF318 RNF213 C4orf36 IL16 SP3 CYB5B LARP1B NIBAN1 KYAT1 ETV1
RNF130 DSTYK MRTFA BNIP2 NMT1 UEVLD KTN1 PRAME CPPED1 MYO1F ACER3 POLH SORT1 KRT19 CREB3L2 ACVR1B NDE1 PHF20 APOC1 ZFYVE28 ZNF367 LIMK2 SLC35H1 PTMS IKZF1
MPZL1 HNRNPA1 ANKRD23 CD164 RPL37A EPS15L1 CD44 DMXL1 WDR59 CRYBG1 NIBAN2 QPRT TPCN1 SENP5 SLC71A2 ATG7 MYO18B GALNT6 CCDC6 TRAF5 MYO3B DGKD SNX25 WDR44 FOXK1
CMIP NARS2 SLMAP ATP2B4 KRT18 RNASET2 ESRRA ESYT1 ATAD2 RCC2 ADAR NFATC3 PMEPA1 TAF1D PPP1CC KIF3B STIM1 SLC35G2 MTDH DNAH8 NSFL1C ATG5 MELK ATP9B SPI1
VPS72 RAB2A PTMA ZNF44 MKI67 PACS1 ZNF326 TRPV2 CPQ OPA3 NFE2L2 PPCDC SAPCD2 ZFP64 EIF4G1 FBXO9 VCP ABCF2 STAT6 UNC13D AKT2 PRPF8 KIF2A COX8A RNF38
TCF7L2 SRSF10 RPLP2 FXYD5 RNASE1 UPF2 ARHGEF3 TFF1 PLK4 ZNF652 SLC24A4 MPRIP PHLPP1 PIK3CG SNX29 PBRM1 AKR1C1 TMEM217 TMCC1 EPHB6 UBR3 PITPNM2 METTL2B YIPF5 AP3B1
PHGDH ADAMTS6 RNF144A ZNF217 APLP2 NSD2 STX3 RPL8 VEZT SETD1B ZNF398 MTHFD1 SWI5 EPB41 SACS PHACTR1 FNDC3A ALS2 KMT2D NDUFC1 TMEM38B TLE5 CCT5 ZDHHC6 KCNQ5
PPP6C FTO NUDC ADD1 RAB21 PLA2G12A DHX33 ANKRD28 PSMC3 CLIC1 SORBS1 PPIB WDR35 DMXL2 GOLIM4 XXYLT1 TRIP12 SERTAD2 RHPN2 EEF2K HADH DCAF1 SNX9 BTBD9 PIP5K1B
SLC39A11 SPATS2 GMDS DCP2 EIF2B3 RPS3 BMPR1A PARN PPM1F RRBP1 CHST2 CALM1 RAB28 AP1S2 SLC6A4 GPHN SERPINB1 TATDN1 EI24 HEATR5A WDR62 LRP6 EDEM2 DDB1 RSL24D1
TRAM2 MEPCE ZNF407 DSCAM SLC31A1 SLC25A33 STT3A ARHGEF11 SCAF11 DNAJC1 SNX5 PRRC2B SMAGP TTC7A ARHGEF12 WDR33 ATAD1 MYLIP ABL1 PHB2 TRAPPC8 TRAF3 ATAD5 SLC30A9 PPP4R3A
CAPZB IER2 EEF2 DTL MCM9 PRPF38B SLF2 STK24 ARHGAP35 CNNM2 INPP5D CALM2 LSG1 TRIM27 FAM78A RRP1B ARPC2 DENND5B MAPK9 ADSS2 TPT1 ZNF277 MGRN1 CRPPA PRR11
ELOA TRIM25 FLVCR1 CCNT1 CCNC PARD6B RNASEH1 CASK SDCCAG8 ATP5F1E BAZ2A RECQL ACOX1 NBPF15 PPP2R5A MOK GPR107 GALNT1 KIFAP3 DSPP CSNK1G2 EPB41L2 COG5 BRMS1L BCL7C

Decreased expression (500):
PRKCA, ARL15, MUSK, CPED1, RERE, SMYD3, JARID2, KMT2C, FDPS, RORA, FHIT, SLC25A37, SETD5, BRAF, FGF13, LDLR, NBAS, AKAP9, RABGAP1L, P4HA1, WRN, MAP3K5, ADGRV1, VPS13B, ASH1L,
RHAG, ACACA, AIG1, NRDC, STRN3, ANKRD17, RHOBTB3, GPC5, IARS1, EPS15, TBL1X, ARID1A, VAPA, KANSL1, GALNT5, SLC7A11, MOB1B, SRRM2, EPRS1, FER, FNDC3B, CNKSR3, ST3GAL2, PUM1, RNF217,
RTN4, ELOF1, TRIM24, NMU, TIAM2, TGFB1, FKBP5, ZDHHC14, FBXO42, UBR1, CHD1, CALU, MEIS2, ITFG1, EML4, KMT2E, UBAC1, SCD, TCF12, CNST, CDC27, ANK1, MBD5, ACSS2, HLCS,
VWDE, PKN2, GNPDA1, FDFT1, ARID1B, CNOT10, ASCC3, ANKRD11, HUWE1, PPP1R12A, GOLGA2, PTGES2, FAF1, MAN1A1, TMEM135, RLF, NCAM2, PPIG, STRBP, BCAT1, BAZ1A, MTHFD1L, CHD9, GCLM, NUP107,
GALNT2, RBMX, HSP90B1, CALN1, PPP6R3, UBA2, HECTD4, ESYT2, ZEB2, GBE1, RANBP10, TPX2, MKLN1, OSBPL9, AMBRA1, DFFA, MARCHF3, KSR1, H2AC6, SUCLG2, FASTKD1, ILRUN, RBBP4, FTL, PTBP3,
PPARD, MYO1D, ATF7IP2, URB1, ENOX2, ENOSF1, MVD, ZBTB35, ORC5, HSPA5, TMEM131, YEATS2, TAF1, NUP153, DNAH14, SLC6A6, MTHFR, STAU1, ASAP1, RAB3GAP2, MBNL2, EIF3H, RAB3GAP1, WAC, SCLT1,
SOS1, TMOD1, CDC14A, TPR, PPIL2, PRKAA1, OGA, ASPM, FNBP4, CENPF, NR3C1, VOPP1, GNAQ, GSPT1, RELN, RBM6, LOC112694756, SEC63, NUP98, BCR, ANO10, ZFPM2, LRP12, SEC31A, ARID3A,
MRRF, EXT1, HNRNPR, OSBPL3, SPRED2, CCDC138, CUX1, HMGCS1, MARCHF6, FBXL20, FAM193A, WWOX, CSNK2A2, LDHA, GAN, KDM4B, NUP214, ICE1, H2AZ2, GALNT10, DDX46, RAPGEF2, ZC3H13, LRPPRC, PPARGC1B,
HIVEP1, CASP8AP2, LTBP1, PDCD6IP, H2BC15, SENP6, FTH1, GDA, RPTOR, GRB10, WSB1, MINDY2, FBXW11, ACSL4, SPTA1, ZMYND8, GLYR1, WASF2, USP15, UBE3C, PKP4, SPAG9, SFSWAP, RAB10, ECD,
STIP1, SPRED1, HP1BP3, PHF3, UBR4, CDK13, KATNA1, CRADD, LNPK, ZC3HAV1, TMEM209, KAZN, HBG1, HELZ, MTA3, BLVRB, CENPK, RREB1, RSRP1, NFAT5, TRA2A, CD55, ZNF175, AATF, YTHDC2,
BCAP29, USP24, ATXN7L1, NUP205, EIF2S1, PSME4, CRKL, ETF1, SKIC3, MON2, SUGP2, ZFAND3, POT1, NVL, GART, YARS1, CDCA2, ZNF146, LRRFIP2, HOMER1, EIF2AK3, SETX, CDC45, ATP2A3, CNOT4,
CCDC18, IL40, FOXJ3, PAN3, NLK, ACTR3, MAP4K3, KDM3A, CDC42SE2, C1orf159, SINHCAF, SMAP1, TOP2A, SLC2A3, EPC2, ALG8, SRGN, PTBP1, REV3L, SEC22A, EIF4G3, MYO9A, SMG1, GATAD2B, KATNBL1,
DENND1A, SEC16A, PITPNA, DCAF6, FAU, GPCPD1, KIF20B, SERF2, AFG2A, MARCHF7, TYW1B, CCT4, AP2B1, ZFPM1, GRAP2, XPO5, DDX50, HS2ST1, EXOC2, BCKDHB, EFTUD2, SKP1, CCDC88A, TAF3, LARS1,
PITRM1, ERI3, GAPVD1, SPG11, TMEM181, ZCCHC14, ADAMTS3, EGLN1, MTOR, IDE, TOP2B, INTS6, CTBP2, PRKAR2B, MAP3K2, RBM33, TTC3, BPTF, EIF4B, CLIC2, STK40, C6orf89, SMURF1, ERBIN, THEM4,
MCPH1, HEPH, GDNF, TMEM267, ERP44, PLCD1, ZDHHC17, SACK1A, STX5, ZC3H8, CAP1, PSMD11, ATAD2B, ESRRB, TXNIP, YTHDF3, DDX10, RABL6, ABCF1, ADAMTS14, OXNAD1, NT5C2, DENND4A, CD46, GALNTL6,
TLN1, TASP1, LSM14A, RPL22, SAMD4A, NFX1, DCAF10, FERMT3, NOL10, LCLAT1, CEP83, ITGA5, RHBDD1, FUS, R3HDM2, ZNF638, ATG10, BCL2L1, HNRNPC, CRLF3, FAM13B, QKI, NRIP1, UBE2D3, VDAC2,
DNAAF9, REPS1, NAP1L1, XRCC5, CPEB1, TAOK1, ELOVL5, PRMT3, TFB1M, VCF1, HPCAL1, TOMM20, NSMCE2, SLC20A2, CFH, RPS6, DYNC2I1, PDE6D, PTPRS, KAT6B, HBG2, ACO2, HNRNPUL1, GFPT1, BRCA1,
MYO9B, PUM3, YY1, STIM2, STARD4, RHBDD2, USO1, TFR2, SPOP, NBEAL1, TUBB, ECSIT, MLLT10, DNAJC6, RAB1A, HDAC1, HEATR1, VAPB, USP25, SLC25A36, GSK3B, SEC24D, LRIG1, CLCN3, PPP2R2A,
CNOT2, SLC25A13, ARHGAP12, BLTP1, MTFR1, FANCD2, EVL, TSC22D2, HIPK3, FBH1, SRBD1, TRPC1, RBM28, ZNF215, PHC3, RPL28, RAP1B, SIK2, ANKS1A, HIP1, FARSA, EIF3E, MAPKBP1, INSIG1, S100PBP,
SLC44A5, EPM2AIP1, SLC6A8, GSTCD, RPSA, ST8SIA6, PCDH9, TYW1, HLTF, BTBD1, NNT, SF3A3, HERC2, ZNF846, GGA3, AGAP3, MFGE8, RNF111, SLC22A4, PRDX5, G3BP1, USP33, PHF14, PPP2CB, DDX39B

Gene set: K562_GSK-LSD1 2HCl_10µM_24h
GSK-LSD1 2HCl 10µM perturbation in K562 cell line at 24h timepoint (Sci-Plex)
